Organism: Mus musculus
Source: Enrichr library TF Perturbations Followed by Expression
Set type: genes differentially expressed after knockdown, knockout, mutation or overexpression of the named gene
Resource: http://www.ncbi.nlm.nih.gov/geo/

Up-regulated or higher (234):
4930563M21Rik, Aak1, Abcd2, Acsl3, Prg3, Akr1b10, Alg14, Alms1, Ankrd13c, Ankrd49, Ap5m1, Arhgap5, Aspn, Atm, Atp13a3, Atp6ap1l, B3galt2, Bhlhb9, Bpnt2, Calml4, Ccdc122, Ccdc127, Ccdc158, Ccdc66, Ccl3,
Ccnc, CCNQP1, Cd226, Cd69, Cdkl5, Cenpo, Cenpp, Cenpq, Cenpw, Cep112, Cep70, Cfap97, Chml, Chpt1, Cmtr2, Commd10, Commd6, Cox19, Cpa3, Cst7, Ctso, Cysltr2, Dcaf10, Dclk2, Dcun1d1,
Ddx3y, Dennd4c, Dus4l, Dusp21, Eef1akmt2, Elmod2, Enkur, Enpp4, Enpp5, Exo1, F2r, Fam228b, Fam72a, Fancb, Fkbp7, Fsd1l, Gal3st4, Gbp2, Gca, Gcfc2, Gid4, Gla, Glmn, Gna14, Gnpda2,
Gnpnat1, Got1, Gpr82, Gpx2, Gspt2, Gsta4, Gtf3c3, Gtpbp10, H2bc8, Hcn2, Hesx1, Htr2b, Ier2, Ifnk, Ift74, Il15, Il1rl2, Iqcg, Itgb3bp, Jade3, Jtb, Kansl1l, Kbtbd3, Kbtbd8, Kcna4,
Kctd18, Kdm5d, Kifap3, Kin, Kyat3, Lcmt2, Lig4, Lipt1, Lmbrd2, Lrrc1, Lsm8, Ltn1, Lypla1, Lysmd3, Lztfl1, Maoa, Mapda, Mblac2, Mboat2, Mcm9, Mcoln2, Med21, Med31, Micu3, Mir15b,
Mir302b, Mir32, Mir374b, Mir466, Mir505, Mmd, Morc4, Mrpl47, Mrps18b, Mterf3, Mthfd2l, Mx2, Mynn, Myo9a, Naa20, Nae1, Nars2, Nbeal1, Ndufaf6, Neto2, Nipa2, Nit2, Nkrf, Npat, Nr2c1,
Nr2f6, Nxt2, Ogn, Omd, Pde3b, Pdss1, Pigc, Plag1, Plgrkt, Pofut4, Ppbp, Prg2, Ptcd2, Ptger3, Ptpn4, Qtman, Qtrt2, Rad9b, Rgs1, Rhbg, Rmdn2, Rnf2, Rnu12, Rpp38, Rrp8,
Rwdd3, Rwdd4a, S100z, Sccpdh, Scin, Sh2d1a, Shq1, Slc10a1, Slc25a19, Slc25a2, Slc25a21, Slc35a3, Slc35e3, Slco4c1, Snora20, Snora62, Snord118, Snord35a, Snord53, Snord68, Snx16, Snx7, St6galnac3, Stam, Tacstd2,
Taf4b, Tbc1d12, Tceal1, Thap6, Thumpd2, Timcc, Tiparp, Tjp1, Tm2d1, Tmem14c, Tmem167, Trim13, Trim23, Tspan6, Ttc27, Tyw2, Tyw3, Uba6, Ube2j2, Ube3d, Ucma, Uqcc3, Usp51, Uty, Uxt,
Vamp7, Wdr45b, Wdr46, Xrcc2, Zbtb41, Zc3h12c, Zdhhc17, Zhx3, Zng1

Down-regulated or lower (119):
- Pax5 (paired box 5)
- F13a1 (coagulation factor XIII, A1 subunit)
- Spi1 (Spi-1 proto-oncogene)
- H4c3 (H4 clustered histone 3)
- Sprr2e (small proline-rich protein 2E)
- Gpr141 (G protein-coupled receptor 141)
- Pram1 (PML-RAR alpha-regulated adaptor molecule 1)
- Pglyrp1 (peptidoglycan recognition protein 1)
- Tmem98 (transmembrane protein 98)
- Armc5 (armadillo repeat containing 5)
- H2ac21 (H2A clustered histone 21)
- Muc3a (mucin 3A, cell surface associated)
- Cxcr2 (C-X-C motif chemokine receptor 2)
- Trappc3 (trafficking protein particle complex 3)
- Mir339 (microRNA 339)
- Ifit3 (interferon-induced protein with tetratricopeptide repeats 3)
- Sp140 (Sp140 nuclear body protein)
- Tubb2b (tubulin, beta 2B class IIB)
- Furin (furin, paired basic amino acid cleaving enzyme)
- Wnt7a (WNT family member 7A)
- C1qb (complement component 1, q subcomponent, beta polypeptide)
- Magea6 (MAGE family member A6)
- Gtpbp2 (GTP binding protein 2)
- Slpi (secretory leukocyte peptidase inhibitor)
- Zdhhc1 (zinc finger, DHHC domain containing 1)
- Cd74 (CD74 antigen (invariant polypeptide of major histocompatibility complex, class II antigen-associated))
- H2ac11 (H2A clustered histone 11)
- Krtap20-2 (keratin associated protein 20-2)
- Pgpep1l (pyroglutamyl-peptidase I-like)
- Rab1b (RAB1B, member RAS oncogene family)
- Slc41a2 (solute carrier family 41, member 2)
- Tmbim1 (transmembrane BAX inhibitor motif containing 1)
- Alas2 (aminolevulinic acid synthase 2, erythroid)
- Cd79a (CD79A antigen (immunoglobulin-associated alpha))
- Mir30e (microRNA 30e)
- Tubb3 (tubulin, beta 3 class III)
- Lsp1 (lymphocyte specific 1)
- Psap (prosaposin)
- Hsd17b11 (hydroxysteroid (17-beta) dehydrogenase 11)
- Rnf169 (ring finger protein 169)
- Mir363 (microRNA 363)
- Ifnl2 (interferon lambda 2)
- Usf1 (upstream transcription factor 1)
- Kynu (kynureninase)
- Gbp4 (guanylate binding protein 4)
- Ccl5 (C-C motif chemokine ligand 5)
- Snord61 (small nucleolar RNA, C/D box 61)
- Cd2 (CD2 antigen)
- Mcam (melanoma cell adhesion molecule)
- Igkj1 (immunoglobulin kappa joining 1)
- H2ac15 (H2A clustered histone 15)
- H4c2 (H4 clustered histone 2)
- H2ac7 (H2A clustered histone 7)
- Plbd1 (phospholipase B domain containing 1)
- Ccdc149 (coiled-coil domain containing 149)
- Dpysl2 (dihydropyrimidinase-like 2)
- Slc51a (solute carrier family 51, alpha subunit)
- Chp2 (calcineurin-like EF hand protein 2)
- Oaz2 (ornithine decarboxylase antizyme 2)
- Ikzf3 (IKAROS family zinc finger 3)
- Otud1 (OTU domain containing 1)
- Ccr9 (C-C motif chemokine receptor 9)
- Snora7a (small nucleolar RNA, H/ACA box 7A)
- Fcmr (Fc fragment of IgM receptor)
- Ltf (lactotransferrin)
- Plac1 (placental specific protein 1)
- Bank1 (B cell scaffold protein with ankyrin repeats 1)
- Fcrla (Fc receptor-like A)
- Fcrl1 (Fc receptor-like 1)
- Slc44a5 (solute carrier family 44, member 5)
- Ighm (immunoglobulin heavy constant mu)
- Krtap10-10 (keratin associated protein 10-10)
- Fam181a (family with sequence similarity 181, member A)
- Pgr (progesterone receptor)
- Hoxb5 (homeobox B5)
- Ctss (cathepsin S)
- Vamp2 (vesicle-associated membrane protein 2)
- Scgb1a1 (secretoglobin, family 1A, member 1)
- SAA3P
- Gga3 (golgi associated, gamma adaptin ear containing, ARF binding protein 3)
- Endou (endonuclease, polyU-specific)
- Fn3k (fructosamine 3 kinase)
- Btg2 (BTG anti-proliferation factor 2)
- Prkaca (protein kinase, cAMP dependent, catalytic, alpha)
- Tent5c (terminal nucleotidyltransferase 5C)
- Entpd1 (ectonucleoside triphosphate diphosphohydrolase 1)
- Slc4a1 (solute carrier family 4 (anion exchanger), member 1)
- Tmem50b (transmembrane protein 50B)
- C3 (complement component 3)
- Ubl3 (ubiquitin-like 3)
- Cybb (cytochrome b-245, beta polypeptide)
- Syngap1 (synaptic Ras GTPase activating protein 1 homolog (rat))
- Myl10 (myosin, light chain 10, regulatory)
- Bcl2l1 (BCL2-like 1)
- Mab21l2 (mab-21-like 2)
- H2bc7 (H2B clustered histone 7)
- Ctag2 (cancer/testis antigen 2)
- Kcnj14 (potassium inwardly-rectifying channel, subfamily J, member 14)
- Man2b1 (mannosidase 2, alpha B1)
- Upk1b (uroplakin 1B)
- Eif4h (eukaryotic translation initiation factor 4H)
- Snora44 (small nucleolar RNA, H/ACA box 44)
- Il36g (interleukin 36G)
- Vrtn (vertebrae development associated)
- H4c6 (H4 clustered histone 6)
- Slc5a1 (solute carrier family 5 (sodium/glucose cotransporter), member 1)
- Ptms (parathymosin)
- Cd72 (CD72 antigen)
- Grm5 (glutamate receptor, metabotropic 5)
- Gbp6 (guanylate binding protein 6)
- H4c4 (H4 clustered histone 4)
- Mtss1 (MTSS I-BAR domain containing 1)
- Jchain (immunoglobulin joining chain)
- H2bc6 (H2B clustered histone 6)
- Mir202 (microRNA 202)
- Sstr5 (somatostatin receptor 5)
- Myzap (myocardial zonula adherens protein)
- Bach2 (BTB and CNC homology, basic leucine zipper transcription factor 2)
- Gpc2 (glypican 2 cerebroglycan)

Gene list: HMGA2 OE MOUSE GSE24071 CREEDSID GENE 2563
Study: GSE24071
